Gene list: trimetazidine-5479
Species: Homo sapiens
Database: Harmonizome dataset CMAP Signatures of Differentially Expressed Genes for Small Molecules
Set type: small molecule perturbation
Association: gene-small molecule associations by differential expression of gene following small molecule perturbation
Measurement: gene expression by microarray

Increased expression (93):
ABCA2, AIF1, ANAPC13, ASPSCR1, ATG10, ATXN3L, BIN1, BMP1, CAMK1D, CCDC121, CCP110, CD1E, CD40, CD82, CEP43, CRABP1, CRTC1, CYB5A, DDX17, DEAF1, DHRS12, DHX34, DNAI2, DST, DTX2P1-UPK3BP1-PMS2P11,
EVI2A, EXOC7, FEZ2, FOXN2, FOXN3, FRZB, FSHB, FXR2, GNAQ, GPATCH3, GPR157, GPRIN2, GSAP, HBEGF, HEY1, HLA-G, HOXC5, HTR1F, ICOSLG, IGLJ3, IQSEC2, ITGB4, KCNJ15, KRT6B, LMOD1,
LOC257152, LOC79999, LRRC61, MAP4K1, MCF2L, MECOM, MIER2, MTMR8, MZF1, NEK1, NLGN4X, NR1I2, OSMR, PAK6, PDPN, PDZD2, PIK3R5, PLAT, PLD2, PLK3, PMCHL1, PPIL2, PRELID3A, PRPF18, PSG1,
RAD54L2, RIPOR2, SCN10A, SIRT3, SLC12A4, SLC12A8, SRF, SYNJ1, TAF1C, TNFRSF11B, TNFSF4, TNS1, TRIM10, TRPM8, TTC28, WHRN, ZNF287, ZNF440

Decreased expression (99):
ABHD14A, ACIN1, AKAP12, ALDOC, AP4M1, APBB3, ARHGEF16, ASB9, BAG4, BBC3, BCL2L2, BIK, C5, CALCOCO1, CCDC25, CDK5RAP2, CENPO, CLCN2, CNKSR1, CRYZL1, CWC25, DET1, DFFB, DGKE, DSCAM,
ECHDC2, EDC3, F2R, FBXO31, FSD1, GABRB2, GMEB1, H1-3, H1-4, H2AC14, H2BC11, H3C8, HOOK1, IFNGR2, IFT70A, IL15RA, IL17RA, INO80D, IREB2, ITGA3, JMJD1C, KDM5C, KIF18A, KLF7, KYAT1,
LAMA5, LMBR1L, LOC202181, MAGI1, MANBA, METTL25B, MITF, MOSPD3, MYL5, NES, NPFFR1, NPIPB15, OGFRL1, OTUD3, PAFAH1B2, PARD6A, PC, PECR, PIM2, PLEKHO2, POLR3D, PPP1R13B, PRKX, PRSS22, PYGB,
RAB5B, RFTN1, RGS19, RNF170, RNF43, RTL10, SCN1B, SLC25A23, SLC35H1, SMU1, SULT2B1, TCTN1, TM6SF1, TMEM53, TRABD, TRPV1, UGGT2, USP5, VEGFC, WDR18, XYLT2, ZNF212, ZNF675, ZNF747
